# capsaicin-3034

Organism: Homo sapiens
Source: Harmonizome dataset CMAP Signatures of Differentially Expressed Genes for Small Molecules
Set type: small molecule perturbation
Association: gene-small molecule associations by differential expression of gene following small molecule perturbation
Measurement: gene expression by microarray

Increased expression (98):
ABCG2, ABHD6, ADH1A, AFF2, APBA2, APOA1, APOD, ASAP3, BAAT, BGN, CADM4, CASKIN2, CCDC70, CCL11, CHRNA4, CLUHP3, COLQ, CYP2B7P, CYP3A5, DCC, DDO, DNAJC4, EGLN3, ESR1, FCAR,
FER1L4, FERMT1, FOSL2, FST, GAP43, GAS2L1, GJA8, GRIA3, GUCY1A1, H2AC15, HAPLN1, HESX1, HLA-DQB1, HLF, HOXC10, IGFBP3, KCNC1, KCNF1, KCNJ15, KIAA0509, LHX6, LILRB2, LOC100131532, LRP1, LRRC37BP1,
MAB21L2, MAGEA3, MSTN, MTHFR, MVD, MYBPC2, MYH11, MYH14, MYL10, NPHP1, NR2E3, NRDE2, NRP1, OR2H2, PAPPA, PIK3C2G, PLAAT3, PPIC, PPP1R1A, PRRG2, PVR, RBBP4, RBM17, RDH8, RFC1,
RNF122, RUNDC3A, SCIN, SEMA6A, SLCO1A2, SPTLC2, ST14, ST7L, STATH, SUSD5, TBR1, TEKT2, TFAP2A, TNP2, TRIM3, TRPC1, UNC119, USP2, YIPF2, ZC3H7B, ZNF276, ZNF3, ZNF646

Decreased expression (97):
ABCA11P, AP5S1, ARHGEF3, ARID3B, ATAD3A, BANK1, BBC3, BCKDHA, C8A, CDK6, CFAP69, CGREF1, CHRNB1, CPOX, DEPDC1, DNAJC1, DYNC2H1, ELMO3, EMSY, ENAH, ENO2, FGF6, FHIP2B, GABRA2, GARRE1,
GDAP1, GJA1, GLCE, GPATCH2L, GPR3, GPR68, GRWD1, H1-3, H1-5, HAUS6, HCAR3, HROB, IFIT1, IL11RA, KAT2A, KCNK5, KIAA0319L, KLHDC4, KLHL26, KPTN, LIMD2, LOC100287590, LOXL3, LSM14B, MBIP,
MCMBP, MMP9, MPZ, MTERF4, MX2, MYBL1, MYL12A, NABP1, NCS1, NECAB3, NECAP2, NEK11, NME8, NOL10, NTSR1, NUDT2, OR2F1, OR7E156P, PAK1, PDLIM2, PITPNM1, PKD2L2, PLAG1, PMCH, PRSS53,
RAP1GAP2, RHOBTB1, SERINC5, SGMS1, SLC20A2, SLC29A3, SLC3A1, SPINT1, SPRING1, STAG3L4, TCTA, TIAM2, TRAPPC13, TRIM25, TSC22D4, WASF3, XYLT2, ZDHHC14, ZNF215, ZNF286A, ZNF493, ZNF675
